Organism: Homo sapiens
Source: Enrichr library Sciplex Drug Perturbation Signatures 2025
Set type: genes differentially expressed after treatment with a drug or compound
Resource: https://jaspar.elixir.no/

Up-regulated or higher (500):
ABCC2, ABCF2, ABL2, ACACA, ACLY, ACTN4, ADGRE5, ADPGK, AFTPH, AGAP6, AGR2, AGTPBP1, AHNAK2, AK1, AKR1B10, AKR1C3, ALDH3A1, ALDH3A2, ALMS1, AMN1, ANAPC7, ANKH, ANKRD26, ANO6, ANXA1,
ANXA2, ARHGAP21, ARID1A, ARMC1, ARPC2, ASAP1, ASPH, ATAD2, ATIC, ATN1, ATP11C, ATP1B1, ATP2A2, ATP2B1, ATXN7L1, BAZ1B, BCAR3, BLTP2, BMP6, BRCA1, BRI3BP, BTN3A3, BTRC, CA12, CANX,
CAPRIN1, CAPZB, CBL, CBX1, CCDC14, CCDC88A, CCND1, CCNJL, CCT2, CCT3, CCT4, CD151, CD44, CD63, CD81, CD99L2, CDK5RAP2, CEMIP, CEMIP2, CENPB, CENPK, CENPP, CEP128, CEP170, CEP295,
CHCHD3, CHD4, CKAP4, CLASP1, CLPTM1, CLTC, CNOT11, CNTN1, CORO1C, COX7A2, COX8A, CPPED1, CPSF7, CRTAP, CSNK2A2, CST3, CTSB, CTSD, CUL3, CUX1, CYBA, CYP2S1, CYP4F11, DCAKD, DCTN1,
DDOST, DDX17, DDX56, DENR, DIAPH1, DIP2B, DLG1, DLGAP5, DNA2, DNAJA1, DPP9, DPYSL2, DSPP, DTL, DYM, DYNC1H1, DYNLRB1, EGLN1, EIF1, EIF3A, EIF3H, EIF5AL1, EMC10, EMP2, ENO1,
EPB41L4A, EPHX1, EPS15L1, ERP29, ETF1, EXO1, EYA3, FAF1, FAM107B, FAM120A, FANCA, FANCL, FAR1, FARP2, FBL, FBXO9, FKBP4, FLOT2, FRK, FSAF1, FTH1, FTL, FTO, FXN, G3BP1,
G6PC3, GABRA5, GALNT15, GALNT2, GAPDH, GATAD2A, GCLC, GCNT2, GDI2, GGNBP2, GINM1, GK5, GLMN, GOLGB1, GPAT3, GPC1, GPC6, GPR137, GPRC5A, GPX2, GRAMD1A, GRAMD1B, GRIN2B, GSK3B, GSPT1,
HDAC4, HDAC8, HEATR1, HECTD1, HECW1, HEXA, HIPK2, HLCS, HNRNPA0, HNRNPC, HNRNPD, HNRNPU, HSP90AA1, HSP90AB1, HSPB1, HSPBP1, HSPD1, HSPH1, IARS1, ICMT, IGF1R, IGFBP3, IGFBP4, IL6ST, IMMT,
INF2, INO80, INTS7, IQGAP1, IRS2, ITGB1BP1, ITGB5, ITSN2, JUND, KDELR1, KDM4C, KDM5B, KIF27, KLF5, KPNB1, KRT18, KRT8, KRT81, KYNU, LAMP2, LANCL1, LDHA, LMAN1, LRP8, LRPPRC,
LRRC8A, LSG1, M6PR, MACF1, MAP1B, MAP2K1, MAP7, MARCHF7, MBTPS1, MCM6, MED13L, MELTF, MESD, METAP2, MGAT5, MINK1, MLEC, MMS22L, MOGAT1, MPDU1, MPG, MPHOSPH6, MPHOSPH8, MRPS27, MRPS34,
MSH2, MSH6, MSL2, MTCL1, MTHFD1, MTPN, MUSK, MYADM, MYBBP1A, MYCBP2, MYH10, MYLK, MYO1E, NASP, NAT8, NCAPD2, NCOA2, NDUFB11, NFE2L1, NIPAL3, NOTCH3, NPLOC4, NPTN, NQO1, NRP2,
NSD1, NSD2, NSMCE2, NT5C2, NUBP2, NUMA1, NUP107, NUP205, NVL, OCIAD1, OGDH, OSBPL11, OSBPL3, P3H4, P4HB, PALS1, PAPPA, PBX1, PCLAF, PCLO, PDE10A, PDIA6, PDK4, PDS5B, PFN1,
PHB1, PHC3, PIBF1, PITPNM2, PKM, PLCL2, PLD3, PNKD, POLA2, POLR1A, POLR2A, POLR2B, PON2, POTEF, PPA1, PPP3CA, PPP6R1, PRDX5, PRIM2, PRKCA, PRKDC, PRPF40A, PSD3, PSMA4, PSMC1,
PSMD1, PSMD14, PSMD8, PSME4, PTGES3, PTGR1, PTMA, PTMS, PTP4A1, PUM3, RBBP7, RBFOX2, RBL1, RBM33, RFWD3, RHBDD2, RHOA, RNASEH1, RNGTT, ROCK1, RPH3AL, RPL12, RPL14, RPL15, RPL18,
RPL23, RPL23A, RPL26, RPL27, RPL28, RPL36, RPL37, RPL38, RPL7, RPL8, RPLP1, RPS11, RPS12, RPS15, RPS16, RPS17, RPS19, RPS21, RPS23, RPS24, RPS27, RPS28, RPS29, RPS4X, RPS5,
RPS6, RPS7, RPS8, RPSA, RSL24D1, RSPO3, RTN3, RTN4RL2, RTTN, RUFY2, S100A4, SART3, SCAF11, SCARA5, SCD, SDC1, SDHB, SEC13, SEC16A, SEC62, SEPTIN9, SERBP1, SERINC1, SERINC3, SERPINE1,
SET, SFT2D2, SGCD, SH3D19, SLC11A2, SLC19A1, SLC1A5, SLC23A1, SLC31A1, SLC35D2, SLC38A1, SLC38A10, SLC3A2, SLC7A5, SLIT3, SMC3, SMOX, SNRPB, SNX5, SPG11, SPRED2, SPTBN1, SQSTM1, SRGAP2B, SRPK1,
SRRM1, SRRM2, SSRP1, STAM2, STARD3NL, STRBP, SUGP2, SUPT6H, TAF2, TANC1, TANGO6, TASOR2, TASP1, TBC1D8, TBK1, TCF12, TCF7L2, TCIRG1, TDRKH, TESC, TEX10, TFCP2, TFDP2, TGOLN2, THADA,
THRAP3, TIMM50, TM4SF1, TMBIM6, TMED3, TMEM117, TMEM131, TMEM131L, TMEM165, TMEM63A, TOB1, TOP3A, TPI1, TPT1, TRAP1, TRAPPC12, TSKU, TUBGCP2, TUFM, UBAP1, UBB, UBL4A, UCHL1, UGDH, USP1,
USP37, USP6NL, VDAC2, VPS13A, VPS25, VPS72, VWA8, WDR12, WDR82, WEE1, WNK1, WNT7B, XYLB, YWHAG, ZC3H14, ZC3H18, ZFAND6, ZFR, ZNF141, ZNF2, ZNF254, ZNF367, ZNF609, ZNF652, ZNFX1

Down-regulated or lower (499):
AQR, MTDH, KDSR, B4GALT5, LHFPL2, HERC1, AGO2, WASF2, PTPRA, GULP1, CD109, SPAG9, CHD9, DNMT3A, GPATCH2L, CENATAC, VTA1, RBM20, ATP8B1, PLCB1, PCDHB16, ERC1, ROBO1, VRK2, FOXK2,
IQGAP2, RHPN2, MAGI3, SH3RF1, SLC35B4, MINDY2, CREM, RALGAPA2, PAN3, UBASH3B, CTNNA1, TGFB2, TAF3, PAFAH1B1, FYCO1, EIF2AK1, ITCH, ATL2, SNAP25, PHACTR4, FNBP4, NPM1, GFPT1, AP2A2, DIAPH2,
PTPN4, TAOK3, TANC2, DYRK1A, RIN2, DNM1, PKP4, CRADD, TRERF1, ARHGEF28, FRAS1, CHKA, PDE3A, FNDC3A, EML4, PPP1R9A, NFE2L2, FN1, UBR5, SLC38A2, SCAF8, BLTP3B, FUBP1, PHACTR2, MARCKS,
C1QBP, MAVS, GABPB1, TBCK, TGFBR2, PRAG1, TUT4, VSIG10, SYMPK, GAREM1, SLC7A11, WIPI2, DCBLD2, PCMTD1, RRP12, ANKRD27, PDXK, TACC2, ATXN2, RSRC2, SUPT3H, MOSMO, CAMK1D, LMNB2, CCNY,
PUM2, CPEB4, EXOC6B, HSPG2, PERP, AVL9, EPB41L1, FLNA, JMJD1C, DDX42, TRRAP, LMTK2, U2SURP, EZR, FAF2, MCM9, RABEP1, UTRN, PRPF40B, MEF2A, PCNX2, PHF21A, FBXO34, DMXL1, BCL2L1,
RIOK3, PATJ, TBC1D22A, EPC1, HIP1, SOS1, NEDD4, APP, CASTOR2, NTN4, UBE2G1, CDC25C, VCAN, AFF1, DRAM1, PRICKLE2, HGD, ZNF704, ACAP2, DNMBP, ASH1L, VMP1, SHTN1, VPS37A, TBL1XR1,
JAK1, LRRFIP2, SCFD2, ARHGAP26, LARP1, TRPM7, ENOSF1, MECP2, SLC41A2, TOM1L2, MTIF2, CDKAL1, PITPNA, RB1CC1, SIPA1L3, CFLAR, AKAP10, ADAM10, CNKSR3, TPM3, SLC35F3, GOLGA4, SMYD3, IPO7, RACK1,
UBE2R2, RERE, HIF1A, TAOK1, THSD7A, RASSF3, OLA1, NFAT5, RPRD2, UBE3A, LARGE1, NOVA1, EBF1, PDS5A, ZNF507, INPP4B, ENAH, ARFGEF1, ABCC3, PLEKHA7, AKR1C1, FBXW4, TMEM156, FCGBP, ATP6V0E1,
NDUFAF6, ESYT2, TNRC6B, PARP4, MAN2C1, CRK, SESTD1, DGLUCY, PDE4D, CTPS1, AKAP12, RBFOX3, RASEF, SAMD11, ARHGAP32, SP3, IGBP1, OGT, ZFP36L2, PSPC1, LTBP1, PDE8A, KIF13B, CLIP4, TMCC1,
NRG1, USP53, RPL7L1, ARHGAP11B, CSNK1G3, TAMM41, FSTL4, CMIP, FGD6, PRKCSH, ZNF148, OSBPL8, RAB6A, THSD4, VAC14, JUP, RAI14, MAST2, AOPEP, SLTM, IMMP2L, LIMD1, CALR, BLVRB, KIF3B,
USP3, SENP5, GATAD2B, MSRB3, ECPAS, STK24, ARHGEF12, MED13, LAMA5, GLYR1, FHIT, FBXW11, ARFGEF2, GLS2, RPL6, BMPR1B, PSMD11, BCAS3, RNF145, KANSL1, PAQR5, LARP4, POGZ, DENND4A, FAM114A1,
TLK1, TFPI, BPTF, AAGAB, EVA1C, EEF2, SETD2, RPAP2, SPICE1, RANBP17, CPT1A, UTP6, BHLHE40, WDR26, FOXO3, BMERB1, LRRC58, EHBP1, ZCCHC7, WDR44, RBMS2, DYNC1LI2, UTY, CADM1, ANTXR1,
LTBR, AHNAK, PALLD, PRKN, SHANK2, ENSA, PLCB4, RAP1B, NUMB, COL27A1, ABI2, POU2F1, SAE1, RAP1GAP2, R3HDM2, LSM14A, ARHGAP5, TRIM37, ALDH1A1, PLEKHA5, NR1D2, VRK3, SYT1, PDE8B, RABGAP1L,
RIN3, PM20D1, MUC5B, COL5A2, ZNF618, MYO6, SRFBP1, TNPO1, PRRC2B, TPR, PGM2L1, BRWD1, MAP4K3, IFT88, HAVCR1, PIR, TET3, MB21D2, MUC5AC, CAMK2D, BAIAP2L1, PLAUR, NRCAM, PCDH9, EIF4G3,
IDH1, HECTD4, CBFA2T2, ERBIN, PDLIM5, PPP6R2, KIF5B, PPP2R5E, WWP2, ZHX3, WWOX, DNAAF9, TNS3, SPG21, REV3L, WWTR1, ZSWIM6, ZBTB44, CACNA1D, ANK3, ATE1, ZBTB20, PPP6R3, MACROD2, DIPK1A,
APTX, LINGO2, OPHN1, SOS2, GOLGA2, NAV3, LMO4, GSE1, ANKRD28, SKP1, SGO1, RICTOR, BIRC6, STK38, CEACAM6, DOCK4, OSGIN2, ANXA4, BICC1, DTNB, ZNF346, H3-3B, EIF5B, PCNP, YEATS2,
CMC2, WASHC4, ABCC4, RSU1, CP, SVIL, VPS13C, NEDD4L, GPCPD1, NCOA3, MKI67, TPM1, MARCHF5, KANK1, CNTNAP3B, USP34, GNB5, CYRIB, RNF168, REEP3, ITFG1, MORF4L1, PPP2R5A, LDLRAD4, CENPF,
HERC4, TMTC2, DAPK1, ARL15, FAM222B, PARD3B, RREB1, FCHSD2, ZC3HAV1, MED29, PRSS23, GNAS, TP63, CLIP2, CAPN2, AKAP13, BBX, TGFBR3, TRIM27, PSMF1, XRN2, SIK3, NUCKS1, RORA, ADCY8,
NRDC, CEP350, ARHGAP24, CYB5B, ATXN1, TRAK1, TRAPPC9, IGSF1, GOLPH3, MYO1D, ERC2, ARID4B, MAP4, VEZT, TTC28, PTPRM, CUEDC1, DOCK5, OFD1, RAB10, RFX7, ARID1B, PTK2, FOXP1, DIP2A,
ARRB1, CYP24A1, PCED1B, LIPH, ARHGEF3, RBPMS, ZMYM2, COPA, SERINC5, PMEPA1, SMIM44, PHTF1, SYAP1, AQP3, ZFHX3, NR3C1, HMGA2, ITPR2, ARIH1, PPARG, TP53, PTPRJ, ARHGAP12, TXNRD1

Set: A549 AZACITIDINE 1ΜM 24H
